Organism: Homo sapiens
Source: Harmonizome dataset LINCS L1000 CMAP CRISPR Knockout Consensus Signatures
Set type: gene perturbation
Association: gene-gene associations by differential expression of gene A following perturbation of gene B
Measurement: gene expression by L1000 assay

Increased expression (250):
ADI1, CHP1, S100A9, WT1, AKR1B10, FCGBP, S100A7, PI3, SERPINB4, ZNF589, PRKCA, SERPINB3, KLK6, CEACAM6, AEBP1, GPM6A, RB1, ALOX5AP, IRS2, GUSBP3, SPON1, ABCG2, ANOS1, GRB7, KLK7,
EMX2, IGFBP2, GSDMB, UGT2B17, PLP1, ROBO1, MBOAT2, PBX3, TOX3, MMP10, BHLHE41, CEACAM5, NLGN4X, RGCC, KRT6A, VSIG4, PDZD2, FCGR2A, CKAP4, KLK8, CALML3, GATA6, THBS1, NPIPB3, KLK10,
CD14, SIK1, SEMA3C, MMP12, GPR137B, LRP4, NRCAM, SERPINB1, MS4A4A, PTPRZ1, IGLL1, S100A10, INSM1, SAMSN1, PCOLCE2, LGR4, MYRF, PRTN3, MID1, SOX11, MAP7, LGALS4, ALDH3A1, MATN2, SLC16A4,
TDO2, CHST11, PMP2, LY6D, CSTA, S100A8, STX4, ENAH, GPX2, KLHDC8A, GSR, BMP7, TARBP1, CDC42SE1, SPRR2B, PCK1, CEMIP, TPM4, FERMT1, ALDH5A1, TYRP1, RPL10, LTBP2, HEPH, BCAT1,
PTBP3, XIC, CXCL5, DPYSL3, LAMA4, C1QB, CYB5A, FOSL2, RNASE2, AOPEP, UCHL1, RREB1, KIAA0232, HOXB2, DIPK1A, SMC1A, BRINP3, SLC7A11, MMP3, FZD3, CRCT1, SNHG14, COLEC12, RUBCNL, ADAMTS5,
CLIC3, ZSCAN31, ZEB1, GBP1, LEF1, C1QA, HSD17B11, HOPX, STON1, SFRP4, LARP1, MAF, PLAT, ALDH3A2, RESF1, SRC, FGFR1, FRMD4B, PCSK5, VLDLR, NSG1, MED1, MED22, NR4A2, AHNAK,
FUT1, NCOA6, EFEMP1, KCNN2, LRRN3, SNAPC3, WNT5A, TGM2, GBP2, CHMP2A, CLC, ATP10B, ITGAM, SSR3, MUC2, BICD1, TLN1, ADAM28, MS4A6A, ATP2B4, CST6, RASSF2, SPRR1B, MAPKAPK5, GALNT10,
FOXL2, GALNT7, NACC2, SEMA4D, CDH2, BAALC, DCHS1, YTHDF1, BRD7, WDR26, PAGE4, SPRR3, NQO1, SLC7A7, CLCA2, UGT2B4, TFRC, MS4A3, NME4, SPRR1A, ABCC4, BNC2, PTPRO, SOX13, POPDC3,
IVL, CLTB, SULF1, FUT3, CYP7A1, CXCL11, FAR2, TMPRSS4, TMEM255A, CES1, EIF5, SORBS1, GPR87, PDE8B, CSGALNACT1, ZFPM2, MEN1, KLK5, LYPD1, AMIGO2, RHCG, DOCK4, KRT81, ADCY7, CELSR1,
IVNS1ABP, SSPN, EGR2, GAS1, FHOD3, ACLY, UGT2B15, OLR1, HSD11B2, FZD5, PFKFB3, ZFP36, TOMM20, TCIRG1, PITX1, LCP2, SATB2, FEZ1, MAP3K5, MCL1, EPYC, COXFA4L2, ACOX2, ME1, ADAMTS1

Decreased expression (249):
NFKBIE, PROM1, CDCA4, DLK1, PLIN2, MMP7, MT1E, LTF, ISG15, VTCN1, ID1, IFIT1, CXCL14, NFE2L2, ICAM2, MYBL1, IFI6, H1-0, TACSTD2, G0S2, TSPYL5, IFITM1, PEG10, KRT19, CDKN2A,
KLF10, PLSCR1, LYZ, H2AC6, IFIT2, TLCD3A, DDAH1, GNAS, NPY1R, IFI44L, COL2A1, MT1F, KAZN, PDP1, PPIF, IL6ST, LGALS1, GSTM3, IFIT5, NRIP3, IRF7, NR2F2, PITX3, HMGB1, MS4A1,
GNA11, DUSP5, JCHAIN, CCL19, MT1HL1, ARMCX3, PDE2A, ARMCX6, CAMKK2, FUCA1, MMP9, FABP4, PRKCZ, SLC29A1, ARMCX2, KRT17, BANK1, MX1, CAPG, KIF2C, CXCL13, LGALS3, DHRS2, IFI30, SYNE3,
ELF5, DYNLL1, RELB, USP13, A2M, CILP, FSTL1, ARHGAP29, MT1G, PPARG, PLAAT4, S100A4, DKK1, CKS2, CD36, HSPA1A, H2BC5, BIRC3, PTK2, MT1H, CHI3L2, FKBP1B, SERPINI1, RYBP, NPY,
ZBTB35, PFN2, APOBEC3B, DMBT1, BMP4, CFB, NRGN, TXNIP, TBX3, COL6A2, FAM234B, CYRIA, OLFM1, OAS1, ZBTB18, MEF2C, KCTD14, NIBAN1, RBBP8, PKIA, FARP1, DNAJC12, DNAJA3, HAT1, ASRGL1,
TSC22D3, ACTA1, SFRP1, GPC3, UBR7, OAS2, CD19, STAT1, SIRT3, TBC1D9, PHACTR2, IRF9, DPT, HOXC6, ABHD17A, GATA2, CLDN3, SCUBE2, LDOC1, PLAGL1, MCOLN1, MICU2, SMARCA1, TFPI2, EVA1B,
STC2, TCEAL9, MOK, EFHD1, FOS, SGCE, LYPLA1, HCRTR1, PRDX2, IFITM2, SF3B5, CLEC3B, PF4, RNF167, ELN, TTC39A, AGL, TNNI2, MYBPC1, POLE2, PPBP, ANKRD28, CEP57, IKZF1, CBX6,
CHMP4A, FGF13, TMEM243, SORBS2, P4HTM, IFI44, TRAF4, RASGRP1, SLC38A1, KCNJ15, RGS16, OAS3, ZNF593, DENND2D, HDAC9, ARHGEF40, PDPK1, LY6E, NUP58, ARMCX1, PPP1R1A, TRIM37, GRB14, PLAAT3, CPB1,
TMSB15A, RTN2, ABHD3, SNAP25, POU2AF1, VRK1, SLC39A6, ING3, BST2, LTB, GEM, BEX1, H2BC12, RIGI, SEPTIN10, PSPC1, ENPP1, HERC6, FKBP11, ITPR3, KRT14, CD79A, C1orf115, TRIB3, RGS4,
TMEM70, MIOS, C4BPA, KDELR3, HEXB, RBX1, INPP5A, RTL8C, ACSL3, SPIB, PPM1D, SOBP, CRLF1, ASNS, CD48, TSPO, BTG2, IL2RB, PACSIN2, NPTXR, ENO3, SDC4, GNG10, THY1

Gene set: PILRB
paired immunoglobin-like type 2 receptor beta. The paired immunoglobin-like type 2 receptors consist of highly related activating and inhibitory receptors that are involved in the regulation of many aspects of the immune system. The paired immunoglobulin-like receptor genes are located in a tandem head-to-tail orientation on chromosome 7. This gene encodes the activating member of the receptor pair and contains a truncated cytoplasmic tail relative to its inhibitory counterpart (PILRA), that has a long cytoplasmic tail with immunoreceptor tyrosine-based inhibitory (ITIM) motifs. This gene is thought to have arisen from a duplication of the inhibitory PILRA gene and evolved to acquire its activating function. [provided by RefSeq, Jun 2013] (NCBI Entrez Gene Database, 29990)
Link: https://ncbi.nlm.nih.gov/gene/29990
